Gene list: LJP005 A549 24H-TWS-119-10
Species: Homo sapiens
Database: Enrichr library LINCS L1000 Chem Pert
Set type: genes differentially expressed after treatment with a drug or compound
Resource: https://clue.io/

Up-regulated or higher (29):
CEBPD, AKR1C2, DNAJC12, VDAC1, LGALS3BP, TFF1, KRT8, SYNM, CPS1, CA2, CA12, MTUS1, CLU, CELSR2, BEX3, SPTSSA, GATA3, TPD52L1, PPIF, ASCL1, AKR1C1, MLPH, KRT18, NPY1R, OBSL1,
SLC19A2, C3, ANXA4, CHI3L2

Down-regulated or lower (62):
LOXL2, FXYD5, ID3, CD47, CEACAM1, EIF1AY, CCN2, CCND2, BCL11A, WNT5A, DUSP5, CSGALNACT1, BNIP3L, ID1, SMAD3, IGFBP5, CD55, INA, COL1A1, MPZL2, SLC27A3, FBN1, EPHB2, TCF4, FSTL1,
TIMP2, NAV2, CST6, PLOD2, COL5A1, CDK14, COL1A2, TIPARP, COL3A1, CEP57, NEBL, IFI27, EMP1, XAF1, RIN2, NT5E, TM4SF1, SPARC, RGS4, MX1, NPTX2, HBB, SPRR1B, TGFBI, MAFF,
DDX3Y, HOPX, TFPI2, BMP2, COL4A1, IFI44L, ZNF185, ID2, CDH3, SERPINE1, IFIT1, EGFR
